Organism: Homo sapiens
Source: Enrichr library LINCS L1000 Chem Pert
Set type: genes differentially expressed after treatment with a drug or compound
Resource: https://clue.io/

Up-regulated or higher (134):
EDA, RGS5, CNOT3, ARHGAP35, SMYD3, EML3, CDC27, PDE4DIP, AP2S1, SZRD1, RPA1, RNF19A, DICER1, PRX, TWF2, GPR22, KAT7, LHX2, CD44, NPTX1, PRLH, AVEN, CCR9, IGHM, TMEM97,
GTF2E2, C6orf62, PAX8, WSB2, TM9SF1, HNF4G, CCDC59, FOXC2, C11orf71, INKA2, KIF18B, HSP90B1, RFX1, RAD50, NABP2, CACFD1, AICDA, NOTCH1, PARD3, CORO1A, APBB2, GPR65, APOOL, EN1, ADH5,
APOE, LOXL3, ANK1, CCL25, RFPL2, ZNF91, HOXB8, JAK1, AKAP8L, SMC1A, SERPINB13, CNOT8, TAF1A, PTPRF, DMWD, CACNA1I, POLD4, PTMA, ODR4, P4HA2, NPHP4, CEP104, CALU, AKAP9, C1orf116,
PPP1R14B, COPS8, ZNRF4, AURKA, CCKBR, PAGR1, DCLK1, ABI2, PPCDC, ANKRD36BP2, KDM4C, MAGOHB, IL17RC, ENTREP3, NOX4, CALCRL, NOX1, KLHL26, PTK2B, LAP3, ZKSCAN5, RREB1, WASHC3, NFIB, ZNF586,
EI24, ELF5, C5, EPHX2, ARHGAP33, GRIK1, INVS, LHX3, PHGDH, WNT7A, ABCD3, PRCP, CCND2, REEP4, IFI44L, UBE2C, HOMER2, PKLR, RNF34, NPAS1, ARL4C, HSPH1, HSPA1L, BBLN, NPEPL1,
CENPC, NREP, BSPRY, DERA, EED, ATP5MJ, CLEC16A, NR4A2, RASA1

Down-regulated or lower (67):
DCAF6, RUVBL1, CYP2C9, CHMP1B, BAMBI, ARID3B, DRAM1, DHX9, DAXX, GNG11, LPGAT1, C2, EVX1, DPF2, ETS2, JMJD6, CENPM, CACNB1, CLDN7, PFKL, AMACR, MAPKAPK2, ACSBG1, COL8A1, ASMT,
APOBEC3G, AQP1, HSD17B12, RECK, ATF6, FTSJ1, CARMIL1, BHLHE40, CUL4A, GLUL, BBIP1, API5, CIB2, GFAP, SLC25A14, CYP3A43, ABCF1, TMCO1, KEAP1, FFAR2, CASP10, ASB4, STK38, SPAG7, AIF1,
COPB2, ARID5B, EPS15L1, FOXG1, STAT5B, HDLBP, ATXN10, DHRS2, FAIM, DDX3X, ARPC4, GCG, NALF2, ASF1B, CREBBP, SH3BP5, WDR26

Gene list: CPC013 PC3 6H-BRD-K09854848-10.0
